# PNKP

Organism: Homo sapiens
Source: Harmonizome dataset LINCS L1000 CMAP CRISPR Knockout Consensus Signatures
Set type: gene perturbation
Association: gene-gene associations by differential expression of gene A following perturbation of gene B
Measurement: gene expression by L1000 assay

polynucleotide kinase 3'-phosphatase. This locus represents a gene involved in DNA repair. In response to ionizing radiation or oxidative damage, the protein encoded by this locus catalyzes 5' phosphorylation and 3' dephosphorylation of nucleic acids. Mutations at this locus have been associated with microcephaly, seizures, and developmental delay.[provided by RefSeq, Sep 2010] (NCBI Entrez Gene Database, 11284)

Increased expression (250):
FABP4, PCNA, C3, MGP, ADH1B, FN1, FMO2, SOX11, RPS4Y1, RGS5, AZGP1, S100A8, GABRP, OPHN1, KRT15, SPINK1, LCP1, F3, BEX1, LGALS3BP, SLPI, ORM1, APOD, IFI44L, LTF,
CHRDL1, FGG, ASPN, GNAS, ADIPOQ, PIP, SFRP1, CAV1, IKBKE, DDX21, THBS2, PXDN, AKR1C2, DIPK1A, CES1, SOX10, PLK2, SYNM, ABCA8, FIS1, SCD5, HNRNPH1, ANXA2P2, NES, PLAAT3,
AKR1B10, CRYAB, A2M, CRABP1, ATP1A2, ACTA2, G0S2, SCPEP1, CFD, PLIN1, ACTG2, RUFY3, S100A9, HLA-DQA1, EFEMP1, TMEM45A, MX1, MYH11, KRT14, SIRPA, POSTN, LIMCH1, SLC75A1, PALMD, CYB5R2,
MYBPC1, HSPA1A, EPB41L3, FHL1, ARHGAP32, DNAJB6, ACAT1, RUNX1T1, MCAM, NOP56, AXL, TMEM255A, NFIB, RGCC, OLFML2A, SERPINF1, SRPX, ZKSCAN1, S100A10, ALDH1A1, ELF5, CASQ2, CD200, KLF2, FGA,
SUPV3L1, ROPN1B, PCLAF, OAS3, TRIM22, NIBAN1, DMD, DKK1, LYN, PDE4DIP, ACSL1, TIMP3, PLAAT4, TAGLN, MTUS1, KLF6, CRK, DIXDC1, LTA4H, ARHGEF6, ZW10, RARRES1, AKAP1, KRT7, PEG10,
CNN3, CXCL12, ZNF281, MAB21L1, DDX42, DCLK1, SORBS1, PDE4B, TGFBR3, CCP110, GUSBP3, MAPRE2, ASPH, TYMS, SLC6A14, CLEC11A, IFIT3, SSPN, TMEM230, OSBPL1A, RELN, LPP, DNTT, CDO1, PLP1,
SERPINB5, COL15A1, DCHS1, OXTR, PMP22, AKR1C1, FABP5, MFAP5, PRNP, DDX3Y, DNAJB4, CX3CR1, LHFPL6, FGB, RET, CAPN3, OGN, PADI2, PIAS1, KRT23, SPARC, LITAF, ELANE, GLTP, RXYLT1,
ME2, EIF1AY, CYP4B1, HSPB8, CPQ, CHI3L1, PITX1, PTHLH, TTN, PBX3, HNRNPA1, CHI3L2, TP63, RBPMS, TTC17, DEPP1, ZBTB20, TIMP4, PRR11, VPS35, SNRPB, TSC22D2, CALML3, ASAP1, ELOVL2,
PKD1P1, COX7A1, FNDC3B, PPL, CSRP2, SLC35G2, CD99, FLT1, TMEFF1, ITGA7, TNFSF10, RNPS1, ITM2A, SERPINB3, NKX3-1, CITED2, XAF1, SAA4, GABRE, EHHADH, ANXA2, ZNF721, AHNAK, C1S, ACTB,
EEF1A2, CAV2, OAT, LUM, MCM2, TM4SF1, RRM1, DDR2, FGF13, PLK1, RIN2, SCAF4, ADGRG2, NRIP3, ETS1, PRTN3, AOC3, MIA, HLA-B, DTX4, GSDME, NID1, SRSF5, IL1RN, MTA1

Decreased expression (250):
TXNDC9, HS2ST1, MAP7, AOC1, VCAM1, HOXB6, IGFBP2, MICAL2, FZD5, HOXB7, CLDN3, BIRC2, BLTP2, WT1, IL1R1, ITM2C, ENOPH1, PRKACB, PCSK1N, ODC1, SLC44A4, EIF4E2, PPBP, CHN2, TIMM9,
TRAF4, PHTF2, SPINT2, RNF167, SPON1, TCIM, LTBP1, ACSM3, SLC39A8, NRGN, TXNIP, PF4, GJA1, SLC1A1, GALNT3, EFNB2, DNAJC12, ENC1, PCCA, TSPAN12, KRT20, EVI2A, PCP4, TGFBI, TCF21,
PPP3CA, TTC38, CPVL, EMX2, LRBA, YTHDF1, HMGCS2, SATB2, CCNB1, CRYL1, TPM4, CALB1, PITPNC1, CEMIP, MCUR1, SLC25A11, CD9, RNF43, TMPRSS2, SEL1L3, HLA-DMB, MAN1A2, ZCCHC10, XIC, POGLUT2,
NEDD9, GALNT1, CDH11, TMEM131, RFK, HOXB5, CANT1, SST, FUCA1, TFF1, SLC15A2, F2RL1, MICU2, NPTX1, EIF5A, CSRP3, QPRT, SERPINE2, CYFIP2, ACSF2, CXCL3, TMEM106B, LIPT1, HSPA2, YAP1,
ABCC4, SLC7A8, NPR3, RDH14, CDHR5, ACP3, ESRP1, COPS7A, NDNF, TMEM176B, VOPP1, FIP1L1, PTMS, VBP1, EAF2, ID3, CADM1, CAMK2N1, PDGFRA, HBD, MAD1L1, BCAT2, ATP2B1, TMEM14B, ECI2,
GRIA2, ING2, SH3YL1, LLGL2, PIP5K1B, OSBPL10, ESR1, SAMSN1, TDP2, CXCL14, SOCS1, PPP1R2, ITGA2B, ACP5, MUC16, MYCN, MFHAS1, ANKRD27, AHSP, TMEM176A, ATP2A3, DACH1, FOXF1, H2AC6, BANK1,
TGFB1, CCNE1, MYCL, MMP10, CD2AP, FAAH, PPM1H, GMPR, RAMP1, GPR137B, TMEM106C, PBK, QPCT, PCSK1, MYO1D, LGALS2, STK10, SLC37A4, ZFAND1, NR2F1, CLU, ARHGEF3, ALAS2, TNFAIP1, CDH6,
NPTX2, MAZ, AAMDC, TEX30, EPCAM, MRTFB, SPATA2L, DLGAP5, ORC4, SLC25A46, AKR7A3, CHKB, GLO1, CLCA1, MT1F, TJP2, MYRF, SLC39A4, CLIP2, IL2RB, SLC30A1, NQO1, PTPRG, TCEAL1, SSX2IP,
RPS6KC1, SGCB, BASP1, RAB20, RAB17, SDF2, REG1A, HEPH, NAXD, NFE2, PAK1IP1, AP1M2, CPT1A, CAPZA2, LEFTY1, THY1, SEPHS2, GUCY1B1, SLC3A1, WIPI1, WLS, RNF6, TFPI2, TARP, RAP1GDS1,
MGAT2, NBL1, DLEU1, DNAJC15, MISP, PON2, EHF, EXOSC4, CD46, CCL13, SLC10A3, EOLA1, PDCD10, GJB1, EMID1, CMC2, NSL1, NNMT, SPINK4, CCN4, THAP4, TMPRSS4, EMILIN1, CHST2, PREPL

Link: https://ncbi.nlm.nih.gov/gene/11284
